Organism: Homo sapiens
Source: Harmonizome dataset NIBR DRUG-seq U2OS MoA Box Gene Expression Profiles
Set type: drug perturbation
Association: gene-drug perturbation associations by differential expression of gene following drug perturbation
Measurement: gene expression by RNA-seq

Increased expression (56):
ATP6V0B, MYL2, KISS1, C19orf33, FAU, HDAC5, UBA52, ITGB5, LSM7, PFDN5, UBC, UQCRQ, SCG5, SF3B5, ZNHIT1, SAA2, TMSB10, RPS9, TNNI3, RPL23, PTP4A3, NNMT, CRYAB, RPS17, PSMG3,
TIMP1, RPL28, NPC2, APOBEC3B, SSR3, TMBIM6, RPLP2, TMEM45A, RPS15, MYL12B, RPS13, GUK1, ARPC4-TTLL3, SYNGR2, C12orf57, TMEM160, NDUFA9, CD63, RPS29, KRT18, TGM2, MVP, RPL18A, RPL35, RPS27A,
POLR1D, RPS12, RPL19, CST3, MT2A, GSTO1

Decreased expression (18):
TMSB4X, MARCKSL1, CALB2, KRT75, HR, PDLIM7, YKT6, MRGBP, KCNMB4, EDN2, FSCN1, DNAJC1, HDLBP, PFDN1, UBL4A, LARS2, DNAJC5, SNRPN

Set: CC-14-WK34_10uM
Dose=10uM, Nomifensine, Dopamine Reuptake Inhibitors;Norepinephrine Reuptake Inhibitors targeting SLC6A2 (Novartis, 4528)
Link: https://pubchem.ncbi.nlm.nih.gov/compound/4528
